Silenced gene: ZNRF1
Species: Homo sapiens
Database: CM4AI KOLF21J CRISPRi Gene Perturbation Atlas, Harmonizome

Up-regulated genes (233):
OR2AG2, ZNF703, C2CD4A, KLK14, ENPP4, FER1L6, CAMK1G, CCR3, MIA, TP63, UBAC2, TOMM20L, BAHCC1, MDGA1, SPATA31H1, PHETA1, SLC22A25, HCRT, DPY19L4, MIP, CLDN9, ID4, SLC22A1, HES2, CHRD,
GOLGA8R, MOSPD3, SIX3, KLK3, TMCO2, MEIS2, C2orf72, POU2AF3, LMAN1, RBM24, CERS3, CPHXL, CARD14, BIK, SERF1A, HSF4, GH2, ZNF492, KLHL31, ECT2, SFXN1, UNC13D, C1orf87, C11orf87, HPD,
TIE1, PADI4, ZSCAN21, VEGFD, TAS2R31, GJB5, DUSP10, FOXN4, MYBPC1, RNF17, ANPEP, C3orf22, MRO, CYSRT1, CLDN23, C1QTNF3, RIPPLY2, H3C11, CHI3L2, STYK1, AKR1C2, SNPH, MS4A6E, ASB2, AQP7,
CEP250, TMUB1, FBXW4, HGF, NCMAP, MED20, AKR7A3, SPATS2, SPATA9, IFITM1, ERICH4, SCT, ROM1, SLC25A30, FAM209A, PMP2, C6orf118, SPATA16, GNRH1, COL19A1, MEPE, ALLC, TUBA4B, ARL5C, SLC6A1,
CCR6, CTAG2, ASCL5, TMEM86A, IFITM10, CXCL13, RUNDC3A, IRX3, GPR87, ZC3H11A, GJA9, ZNF503, YY2, ZNF560, DCDC2B, CCDC63, ZC3H11D, PDZRN4, SHE, TCP11X2, SPATA21, CALCA, LILRB3, HGSNAT, ANKRD34A,
NPIPB9, GPRC5A, RBM12B, RAX, REXO2, TMEM278, NDUFB9, LMNTD1, WT1, GMNC, ADAMTS18, THSD1, VMO1, P2RX2, INHBC, LCAT, NDRG1, ARL13A, INAFM1, DYNLT3, VWA7, STAP1, CREB3L2, SLC28A1, RFX6,
NGEF, GUCA1C, FCGR2A, SERPINB4, NRN1, CATIP, ZDHHC11B, NXPE1, ATP8B4, ICAM5, IGFBP7, SHISA7, AKAIN1, FOSL2, C16orf54, HLA-DQA2, ZSCAN22, RACGAP1, SLC31A2, CLEC4A, SLC17A6, CTU1, PTP4A3, FGFR3, POM121,
EGR2, LMO1, TRIM63, LRRC26, ITPRID1, COLEC10, TMED6, RAB25, DENND6B, IMPG2, ADAMTS16, SPINK9, ALDOB, POLR2C, SLC2A9, PLK5, P2RX6, CFAP20, TMEM225B, ULBP3, KYNU, PARP10, CACNA1S, TNFRSF13B, GPR83,
NRG3, BMX, C1QTNF9B, NEDD8, SFXN3, UBE2L5, PRSS21, SAMD5, TNFRSF19, CCDC190, ACKR2, ABITRAM, GLRB, KAZALD1, OR51M1, RAB7B, CSNK2A3, ROBO4, TBXT, OIT3, ADGRB1, UHMK1, IL17B, DISP2, SLCO2B1,
DLG2, DLX4, MAPK11, CNTNAP3C, MAS1, C20orf202, CALHM5, SLX1A
